Hexamethyleneamiloride
Homo sapiens, Enrichr library LINCS L1000 Chem Pert Consensus Sigs

Set type: genes differentially expressed after treatment with a drug or compound
Resource: https://maayanlab.cloud/sigcom-lincs/#/Download

Up-regulated or higher (244):
ABCA8, ABLIM1, ACE2, ACKR3, ADAMTS5, ADGRL2, ADH1B, ADIRF, ADRB2, AKR1C1, AKR1C2, AKR1C3, ALDH1A1, AMOTL2, ANK3, ANXA2, APLP2, ASPA, ASPN, ATP1B3, ATP2B1, ATP8A1, AZU1, BBX, BLNK,
BMP2, BTG1, C2CD5, CA2, CA4, CALHM2, CARD10, CASP2, CAV1, CCN1, CCN2, CCNG2, CD320, CD79A, CD93, CDC20, CDH5, CDK6, CDKN1A, CEACAM6, CFD, CHRDL1, CIAPIN1, CLC, CLIC3,
CLU, COL10A1, COL14A1, CPA3, CPNE1, CTNNB1, CYBRD1, CYP4B1, DACH1, DACT1, DBI, DDX21, DIXDC1, DLX2, DOCK9, DUOX2, EFNA1, ELANE, EMCN, ENPP1, EPB41L4B, EPCAM, ERBB2, EXT1, F2RL1,
FBLN2, FBXL12, FGFR4, FLRT3, FN1, FOXE1, FRZB, FUBP1, FZD2, GALNT7, GAS1, GATA3, GBP1, GBP2, GDPD5, GGT1, GINS1, GNAS, GNLY, GPC3, GPD1L, GPRC5A, GREM1, GRIA2, GRK5,
GSDMB, GSK3B, GULP1, GZMB, HAT1, HEG1, HELLS, HHEX, HK2, IGFBP6, IMPA2, INAVA, ITGA6, JCAD, JMJD1C, KCNJ15, KCNJ16, KIF5B, KRT7, KRT8, LDOC1, LGALS2, LIMCH1, LIPG, LMCD1,
LMO3, LRP2, LRP4, LTF, LUM, MAB21L2, MAEA, MAGI1, MAP7, MAPK6, MAPRE1, MARCKSL1, MBOAT7, MCAM, MCM2, MDFIC, MGP, MMP15, MSANTD2, MSL1, MTF2, MTMR11, MYH11, MYO5C, NAP1L3,
NKX2-1, NOSIP, NPY1R, NREP, OLFM4, OLFML2A, OSBPL10, OSR2, P2RY14, PAK1, PCCB, PCP4, PDE1A, PDE4D, PDE8B, PDZRN3, PHACTR2, PIK3C2B, PLAAT4, PLIN2, PLK2, PLN, PMP22, PROCR, PRR15L,
PRSS3, PTBP2, PTGIS, PTPRD, RAP1GAP2, RAPGEF5, RBMS1, REEP1, REG1B, RETSAT, RFC5, RFX5, RGL2, RGS5, RIN2, RNF128, RPS6KA5, RUFY3, S100A10, S100A8, S100P, SCAND1, SCD5, SCGB1D2, SCGB2A2,
SELENBP1, SEMA6A, SERPINA1, SIDT1, SLC26A3, SLC38A1, SLCO4A1, SNRK, SOX11, SPHK1, SPINT2, SRSF5, STK26, STON1, TARDBP, TARP, TFPI, TG, TGFBR3, TGIF1, THAP12, THBD, TJP2, TKTL1, TNIK,
TPK1, TPSAB1, TPSB2, TRIM2, TSC22D2, TSHR, TUBB6, UGT2B28, USP13, VAMP1, VAV3, VCL, ZBTB18, ZFP36L2, ZNF12, ZNF430, ZNF586, ZNF91, ZNF93

Down-regulated or lower (247):
ABCC4, ACAT2, ADGRG2, ADI1, ALDH2, ALDH5A1, ALOX15B, ALOX5, AMPD3, AP1S2, APIP, APOO, AQP5, AREG, ARG1, ASCL1, ATOX1, ATP6V1C1, ATP6V1D, AZIN1, BCAM, BCAT1, BECN1, BET1, BEX1,
BEX3, BPGM, BPHL, C1QA, C1QB, C5AR1, C6, CAPN1, CARD9, CBS, CCDC6, CD163, CD59, CD84, CEMIP, CEP57, CFH, CHAC1, CHI3L1, CHMP4A, CHORDC1, CIT, CLDN10, CLEC2B, CLIP3,
CNN3, COCH, COL5A1, CP, CPM, CREB3L1, CSRP1, CSRP2, CST1, CTH, CXCL8, CYB5R1, DCTN4, DDIT4, DECR1, DEFB1, DEPTOR, DLK1, DNAJC12, DNALI1, DNPH1, EFNB3, EHF, EHHADH, EIF1AY,
ELL2, ENO2, ERBB3, ESRP1, ETNPPL, FABP5, FADS1, FBXO11, FBXO9, FCGR2B, FHOD3, FKBP1A, FKBP9, FLG, FOXC1, FPR3, G0S2, G3BP1, GJA1, GOLT1B, HACD3, HCLS1, HMG20B, HNMT, HOXB6,
HOXC10, HPR, HSPA2, HSPH1, HTATIP2, IGFBP1, IGFBP2, IGFBP4, IL1B, IMPA1, INHBE, KCTD12, KDELR3, KDM5D, KLK10, KLK11, KLK13, KLK8, KRT1, KRT15, KRT23, LAMP3, LAPTM5, LCN2, LGALS3BP,
LGALS8, LGALS9, LMAN1, LOXL1, LTBP1, LY6H, LY96, LYPD1, LYPLA1, MAOB, MARCKS, MGLL, MS4A4A, MUC16, MUC5B, NBL1, NDFIP1, NENF, NMU, NPAS2, NPL, NPTX2, NSG1, NUPR1, NUSAP1,
OLFM1, OXTR, PAEP, PARVB, PCTP, PDIA5, PECR, PFKM, PHKA1, PINLYP, PIPOX, PIR, PITX1, PLA1A, PLOD1, PPDPF, PRDX4, PRKAR2B, PRPF4, PSAT1, PTP4A3, RABGGTB, RBM3, RBP1, RCN1,
RELB, RGS10, RHCG, RIDA, RMDN1, RNASE1, RNF167, RRM2, RRS1, RUNX3, S100A2, SCD, SCEL, SCG2, SDC3, SEMA3A, SERPINB3, SERPINB6, SERPINE2, SIGMAR1, SIX1, SIX2, SLA, SLC2A1, SLC31A1,
SLC38A4, SLC38A6, SLC7A1, SLC7A11, SLC7A8, SMCO4, SMS, SNCA, SOX10, SPAG1, SPAG16, SPRR2B, SST, SYBU, SYNGR2, TAL1, TBC1D8, TCEAL9, TDO2, TFAP2C, TFR2, TGM2, TMEM14B, TMEM176A, TMEM176B,
TMEM231, TMEM45A, TMOD1, TNFRSF11B, TREM2, TSPYL5, TUBB2B, TXNDC9, UCHL1, UEVLD, UGCG, UPK1B, UQCRB, VKORC1, WBP2, WT1, XK, XPO7, YIF1A, YIPF5, ZFAND1, ZNF277
